# CPC004 VCAP 6H-budesonide-10.0

Organism: Homo sapiens
Source: Enrichr library LINCS L1000 Chem Pert
Set type: genes differentially expressed after treatment with a drug or compound
Resource: https://clue.io/

Up-regulated or higher (13):
ZNF821, AGK, CASKIN2, TCF12, COX7B, ADRA2A, CDC14B, LPCAT4, ADD3, PPP1R14B, SORBS3, WASHC3, CGA

Down-regulated or lower (13):
AGER, BABAM2, HADHB, HLA-DRA, HNRNPH2, MYO1F, NR4A2, PPP2R5D, PRKACA, PSMG1, PTMA, PVALB, PVR
